Organism: Homo sapiens
Source: Enrichr library LINCS L1000 Chem Pert
Set type: genes differentially expressed after treatment with a drug or compound
Resource: https://clue.io/

Up-regulated or higher (42):
GRM4, ANP32A, CDC14A, C2CD5, TOP2A, ADH5, HMBS, COPS8, EIF4B, JUN, CBLL1, FUBP1, SNCA, DNTTIP2, AMACR, C5, CDH3, DSE, COL4A3, ARID1A, BTF3P11, AAK1, ZWINT, MSX1, TNFAIP8,
EPN2, PTGDR, GGCX, NOTCH1, BHMT2, CCL25, ATP11B, CRBN, NPAS2, NRL, ASRGL1, ASGR2, DCAF10, PGAM1, HSPG2, APOC4, HSD17B11

Down-regulated or lower (40):
- ACYP2 (acylphosphatase 2)
- ADAT1 (adenosine deaminase tRNA specific 1)
- ANK2 (ankyrin 2)
- ANKRA2 (ankyrin repeat family A member 2)
- APC2 (APC regulator of Wnt signaling pathway 2)
- BAHCC1 (BAH domain and coiled-coil containing 1)
- BBS4 (Bardet-Biedl syndrome 4)
- BCKDHB (branched chain keto acid dehydrogenase E1 subunit beta)
- BLCAP (BLCAP apoptosis inducing factor)
- BSPRY (B-box and SPRY domain containing)
- BZW1 (basic leucine zipper and W2 domains 1)
- CALM1 (calmodulin 1)
- CENPC (centromere protein C)
- CEP135 (centrosomal protein 135)
- CEP97 (centrosomal protein 97)
- CHPF2 (chondroitin polymerizing factor 2)
- CLDN7 (claudin 7)
- CNIH1 (cornichon family member 1)
- CSNK1E (casein kinase 1 epsilon)
- DEGS1 (delta 4-desaturase, sphingolipid 1)
- DPY19L2P2 (DPY19L2 pseudogene 2)
- DTNB (dystrobrevin beta)
- EML3 (EMAP like 3)
- ESRRA (estrogen related receptor alpha)
- FKBP1A (FKBP prolyl isomerase 1A)
- FN1 (fibronectin 1)
- GPR88 (G protein-coupled receptor 88)
- GSK3A (glycogen synthase kinase 3 alpha)
- HFE (homeostatic iron regulator)
- IGFBP6 (insulin like growth factor binding protein 6)
- IL6ST (interleukin 6 cytokine family signal transducer)
- KIF18B (kinesin family member 18B)
- KIFBP (kinesin family binding protein)
- KNOP1 (lysine rich nucleolar protein 1)
- LDAH (lipid droplet associated hydrolase)
- MTHFD2 (methylenetetrahydrofolate dehydrogenase (NADP+ dependent) 2, methenyltetrahydrofolate cyclohydrolase)
- SNHG20 (small nucleolar RNA host gene 20)
- STAT5B (signal transducer and activator of transcription 5B)
- ZNF783 (zinc finger protein 783)
- ZNHIT2 (zinc finger HIT-type containing 2)

Gene list: CPD002 PC3 24H-cyclosporin a-10.0
